procaine-1838
Homo sapiens, Harmonizome dataset CMAP Signatures of Differentially Expressed Genes for Small Molecules

Set type: small molecule perturbation
Association: gene-small molecule associations by differential expression of gene following small molecule perturbation
Measurement: gene expression by microarray

Increased expression (99):
TMEM63A, CNOT4, NAAA, SLCO4C1, CD34, ATF6B, HLA-DMB, FLNC, ZBTB20, THBS3, MC3R, SERGEF, PODNL1, CDKN1C, TTLL1, YTHDC1, TRIP11, PCCA, PLXNC1, MINK1, STK11, COL4A1, IFT122, TCP11L1, PEX5,
WNT2B, MMP25, TPP1, PHKA2, HOXD1, PIDD1, ADTRP, MED28, H3C8, NDRG2, SYNJ1, TBX19, GPALPP1, INPP4A, NCKIPSD, SNAI1, IQCK, TULP3, SLC48A1, MAGEF1, GTF3C2, CBFA2T2, BIK, EXTL3, ETV4,
FBXL7, EPS8L3, ERN2, ABCA7, ANO2, MINDY3, FUT6, TRAF3IP3, CPTP, SOX12, LPAR1, DNAJA4, MAGED2, MNMIP1, MLLT10, PAX4, CLCN4, SMYD5, SPSB3, NF2, SOX4, ARNT, RREB1, SPHK2, MAL,
ZMYM4, SCAND2P, PTGER3, LAMC2, LILRB3, KRT81, CDR2L, F12, MED25, FUZ, CACTIN, ZNF467, SUGP1, CLIP2, MAP4, CNGB3, ZNF324, PHF7, DGCR11, HDLBP, GPR137, NEFH, KCNS1, SPATA20

Decreased expression (99):
- AAAS (aladin WD repeat nucleoporin)
- ABHD18 (abhydrolase domain containing 18)
- ACP3 (acid phosphatase 3)
- ACYP2 (acylphosphatase 2)
- ADGRE2 (adhesion G protein-coupled receptor E2)
- ADPRM (ADP-ribose/CDP-alcohol diphosphatase, manganese dependent)
- ALPK1 (alpha kinase 1)
- ANP32A-IT1 (ANP32A intronic transcript 1)
- ASPSCR1 (ASPSCR1 tether for SLC2A4, UBX domain containing)
- ATAD5 (ATPase family AAA domain containing 5)
- BBS10 (Bardet-Biedl syndrome 10)
- C21orf91 (chromosome 21 open reading frame 91)
- C3 (complement C3)
- CCDC6 (coiled-coil domain containing 6)
- CDK5RAP2 (CDK5 regulatory subunit associated protein 2)
- CGREF1 (cell growth regulator with EF-hand domain 1)
- CHMP6 (charged multivesicular body protein 6)
- CLN6 (CLN6 transmembrane ER protein)
- CNN2 (calponin 2)
- CNOT6 (CCR4-NOT transcription complex subunit 6)
- DDA1 (DET1 and DDB1 associated 1)
- DDX31 (DEAD-box helicase 31)
- DDX54 (DEAD-box helicase 54)
- DEF8 (differentially expressed in FDCP 8 homolog)
- DHX38 (DEAH-box helicase 38)
- DIP2A (DIP2 acetate--CoA ligase A)
- DIXDC1 (DIX domain containing 1)
- DOCK4 (dedicator of cytokinesis 4)
- ENTPD6 (ectonucleoside triphosphate diphosphohydrolase 6)
- ERCC8 (ERCC excision repair 8, CSA ubiquitin ligase complex subunit)
- GPR63 (G protein-coupled receptor 63)
- GPR65 (G protein-coupled receptor 65)
- GPR85 (G protein-coupled receptor 85)
- GRAMD1B (GRAM domain containing 1B)
- GUSBP3 (GUSB pseudogene 3)
- HIRA (histone cell cycle regulator)
- IFNAR1 (interferon alpha and beta receptor subunit 1)
- IGSF6 (immunoglobulin superfamily member 6)
- IL4R (interleukin 4 receptor)
- LACTB2 (lactamase beta 2)
- LAIR2 (leukocyte associated immunoglobulin like receptor 2)
- LIMD2 (LIM domain containing 2)
- LOC202181
- LRP3 (LDL receptor related protein 3)
- MBTD1 (mbt domain containing 1)
- MDM4 (MDM4 regulator of p53)
- METTL8 (methyltransferase 8, tRNA N3-cytidine)
- MKLN1 (muskelin 1)
- MYO1E (myosin IE)
- NBEAL2 (neurobeachin like 2)
- NDUFAF7 (NADH:ubiquinone oxidoreductase complex assembly factor 7)
- NHERF1 (NHERF family PDZ scaffold protein 1)
- NIPSNAP3B (nipsnap homolog 3B)
- NMRK1 (nicotinamide riboside kinase 1)
- NSD1 (nuclear receptor binding SET domain protein 1)
- ODF2 (outer dense fiber of sperm tails 2)
- PAFAH1B2 (platelet activating factor acetylhydrolase 1b catalytic subunit 2)
- PIP4K2C (phosphatidylinositol-5-phosphate 4-kinase type 2 gamma)
- PIR (pirin)
- PITRM1 (pitrilysin metallopeptidase 1)
- PLA2G15 (phospholipase A2 group XV)
- PLCB3 (phospholipase C beta 3)
- POLR1F (RNA polymerase I subunit F)
- POLR3F (RNA polymerase III subunit F)
- QTRT1 (queuine tRNA-ribosyltransferase catalytic subunit 1)
- RABEP1 (rabaptin, RAB GTPase binding effector protein 1)
- RBBP5 (RB binding protein 5, histone lysine methyltransferase complex subunit)
- RBKS (ribokinase)
- RBM42 (RNA binding motif protein 42)
- RCBTB1 (RCC1 and BTB domain containing protein 1)
- RFWD3 (ring finger and WD repeat domain 3)
- RNPEPL1 (arginyl aminopeptidase like 1)
- RPGR (retinitis pigmentosa GTPase regulator)
- SCYL2 (SCY1 like pseudokinase 2)
- SDAD1 (SDA1 domain containing 1)
- SFT2D2 (SFT2 domain containing 2)
- SHPK (sedoheptulokinase)
- SKA1 (spindle and kinetochore associated complex subunit 1)
- SLC2A6 (solute carrier family 2 member 6)
- SNHG20 (small nucleolar RNA host gene 20)
- TEC (tec protein tyrosine kinase)
- TESK1 (testis associated actin remodelling kinase 1)
- TFAP4 (transcription factor AP-4)
- THAP1 (THAP domain containing 1)
- TPRA1 (transmembrane protein adipocyte associated 1)
- TRABD (TraB domain containing)
- TRIM25 (tripartite motif containing 25)
- TSC22D1 (TSC22 domain family member 1)
- TTF2 (transcription termination factor 2)
- TXLNG (taxilin gamma)
- XAF1 (XIAP associated factor 1)
- ZBED8 (zinc finger BED-type containing 8)
- ZBTB39 (zinc finger and BTB domain containing 39)
- ZNF10 (zinc finger protein 10)
- ZNF197 (zinc finger protein 197)
- ZNF280D (zinc finger protein 280D)
- ZNF652 (zinc finger protein 652)
- ZNF747 (zinc finger protein 747)
- ZNF804A (zinc finger protein 804A)
